Organism: Homo sapiens
Source: Enrichr library LINCS L1000 Chem Pert
Set type: genes differentially expressed after treatment with a drug or compound
Resource: https://clue.io/

Up-regulated or higher (26):
APBA1, ARIH1, ATXN2L, BMP10, C1orf35, CALU, CAST, CLDN15, COPZ1, CPN2, CYP51A1, DMWD, EDEM1, EPOR, EXT1, GRM5, HSPG2, KCNJ1, NOX4, P2RY2, PAX8, POU5F1P4, PRKCI, PRPF4, RBCK1,
SLC14A2

Down-regulated or lower (9):
AMT, LHCGR, ATN1, SMARCA4, PGRMC1, CRB1, CDC42, AMZ2, SEC61A2

Set: CPC010 VCAP 24H-BRD-K95547711-10.0
